Organism: Mus musculus
Source: Enrichr library RNAseq Automatic GEO Signatures Mouse
Set type: genes differentially expressed between conditions of a GEO RNA-seq study

Up-regulated or higher (249):
Abr Acsl4 Acsl5 Adpgk Ahnak2 AIM1 Aldh1l2 Alox5 Ammecr1 Ankrd29 Antxr2 Anxa10 Apex2 Arl2bp Asns Atf4 Atf5 Atp9a Axl Bbs4 C1rl Calm3 Capns1 Caprin2 Cav1
Cav2 Cavin1 Cdh17 Cep85 Cert1 Chchd7 Chd3 Chd9 Cldn7 Clmp Cmas Cnbd2 Col6a2 Cpeb3 Cttn Dcbld2 Ddit4 Ddx5 Desi1 Dhrs9 Dock4 Dtd1 Dusp16 E2f5 Eef1a1
Eif1 Elovl6 Eml2 Eno2 Esrra Ets1 Fads1 Fam81a Fgf13 Fhad1 Fis1 Flot1 Fscn1 Gadd45a Galnt18 Galnt5 Gars1 Gata2 Gls Gm10784 Gm11408 Gm14687 Gm3555 Gm38158 Gm4613
Gm5637 Gm5869 Gm7882 Gm9372 Gm9847 Gnb5 Gng2 Grb10 Grip2 Gtpbp2 Gys1 H2az1 Has3 Herc3 Herc4 Hlcs Hmga2 Hpgd Hspa8 Hycc1 Ift57 Impdh2 Iqgap3 Itgb4 Itpr3
Jph1 Jup Elk3 Kcnk1 Kiz Lad1 Lama3 Lgals1 Lifr Limk1 Lmo4 Lpxn Ltbp1 Maged1 Maged2 Map1a Map2k1 Map3k10 Map3k9 Mapkapk3 Lpcat4 Mboat7 Mef2c Meis3 Mink1
Mllt6 Mocos Morf4l2 Msn Mtcl3 Mtmr11 Myo1e Myo6 Naa15 Nap1l3 Nav2 Nbeal2 Ncbp2 Nfkb2 Nova1 Npc1 Npm3-ps1 Nr5a2 Nus1 Ogdh Id3 Pabpc1l Paip1 Pakap Paqr5
Paqr9 Patj Pbx2 Pck2 Pcolce2 Pdcd4 Pdlim7 Pfkm Phka1 Phldb2 Pitpnm1 Plcb4 Plod2 Ppfia3 Ppfibp1 Prdx5 Prps1l3 Psma1 Ptch1 Ptprm Pmp22 Pycr2 Rab13 Rab27a Rala
Ralgps2 Rasa4 Rdh11 Retsat Rfx5 Rhobtb3 Rhoc Rnf115 Rnf44 Robo1 RP23-419K14.11 Rpl31 Rps17 Rps23-ps1 Rps27 S100a3 Sacs Sdcbp Sfn Sh3bgrl3 Sh3kbp1 Sinhcaf Slc17a5 Slc25a13 Slc37a1
Slc4a7 Slc6a9 Slit2 Smarcad1 Sod2 Sorbs1 Spata20 Stau2 Rp2 Stk26 Stk39 Strip2 Suclg2 Sult1c2 Sytl5 Tars1 Tbc1d2 Tenm1 Tm4sf19 Tmem158 TMEM28 Tmem65 Tmsb10 Tmsb4x Tnik
Tnnt1 Tpbg Tpm2 Tpm4 Tpp2 Triqk Trnt1 Tspan3 Tspan5 Tubb6 Unc13a Usp13 Usp5 Vasp Vat1 Vcam1 Vegfa Vldlr Wnt7b Wwtr1 Zbed6 Zeb2 Zfp655 Zfp827

Down-regulated or lower (250):
Abcb1a Abhd2 Acsl3 Adam10 Adam9 Adcy6 ADSS Agr2 Agtr1a Agtr1b Akr1c19 Akr1c20 Aldh1a1 Aldh2 Aldh3a1 Aplp2 App Por Arhgap18 Asph Atad1 Atp1a1 Atp1b1 Atp2a2 Atp2b1
Atxn2 Atxn7l3 B4galt5 Bambi Bicd2 Bmp4 Cacna1f Calu Canx Capn5 Cbfb Cbr1 Cbx3 Ccdc47 Ccn2 Ccnd3 Cd164 Cd63 Cdk5rap1 Ceacam1 Cemip2 Cept1 Cers2 Ces1d Ces1e
Ces1g Cgn Chd7 Chpt1 Cldn2 Clgn Clptm1 Clstn1 Col6a3 Cp Cpeb4 Cplx2 Cryab Csde1 Csf1 Cstf2 Ctsh Cyp24a1 Dag1 Ddost Depdc1a Dhcr24 Dnajb4 Dpysl2 Dstn
Dusp5 Eda Efnb1 Elovl5 Eml4 Enah Enpp2 Epdr1 Ephb1 Ephb3 Ephb4 Ephx1 Erc2 Ermp1 Erp29 Ets2 Ext2 F5 Faf2 Fat1 Fbln1 Fcgbp Fgl1 Flrt3 Fn1
Fndc3b Foxk2 Gask1b Gclc Gm2693 Gm6108 Gm8296 Gpat3 Gpbp1 Gpc1 Gsta2 H2ac19 Hacd2 Hexa Hhipl2 Hif1a Hnrnpm Hnrnpr Cpd Hsp90b1 Hspa1b Hspa2 Hspa5 Hyou1 Ifrd1
Igf1r Igf2r Igfbp5 Igsf9 Inhbb Iqgap2 Itga6 Itgav Itgb1 Itih2 Kcna2 Lbr Lemd3 Lrp1 Lrp4 Lrp5 Luc7l3 Magt1 Map2 Map3k1 Map4k4 Meaf6 Mfsd1 Mlxip Mmp2
Morf4l1 mt-Nd4 Psap Mtdh Mtmr2 Mycn Myh9 Nampt Ndrg2 Nell1 Nkd1 Nomo1 Nono Nop58 Nptn Nr2f2 Nrp2 Nrxn2 Nt5c2 Onecut2 P4hb Palld Pals2 Pcdh1 Pde3b
Pdia3 Pdia6 Pgd Phtf2 Phyhipl Pik3r1 Plec Plpp1 Plxnd1 Pnn Ppp2r2b Prkcb Prpf3 Prpf38b Prpf40a Ptprk Rab10 Rap1b Rgl1 Rnf128 Rnf130 Rpn2 Sat1 Scara3 Cd36
Sdf4 Sec13 Serpine1 Sestd1 Sf3b1 Sh3pxd2a Slc12a2 Slc2a1 Slc30a1 Slc35a5 Slc39a10 Slc40a1 Slc43a2 Slc5a11 Slc7a7 Smagp Smc1a Sorl1 Sort1 Sparcl1 Sqle Sqstm1 Srpx St8sia4 Stim2
Stk38 Stt3a Stt3b Sulf2 Tdg Tfrc Tgfb2 Thbs1 Timp3 Tm7sf3 Tm9sf3 Tmed10 Tob1 Tril Tulp4 Txnrd1 Usp47 Usp7 Vapa Wasf1 Wnk1 Wnt5a Wrnip1 Wwp1 Ythdc1

Gene set: Throughput Dgs Shatxn7L3 Hcclm3 GSE157110 1
Study: GSE157110
